Organism: Homo sapiens
Source: Enrichr library LINCS L1000 Chem Pert Consensus Sigs
Set type: genes differentially expressed after treatment with a drug or compound
Resource: https://maayanlab.cloud/sigcom-lincs/#/Download

Up-regulated or higher (248):
ABCC5, ABHD6, ACAT1, ADCY1, ADGRE5, ADGRG2, AGPAT5, AHR, AKR1B10, AKR1C1, AKR1C2, AKR1C3, ALCAM, ALDH3A1, ANO10, APOA2, APOC1, APOE, ARNT2, ASGR1, ASGR2, AURKB, BCAM, BCHE, BEX3,
BID, BST2, BTBD3, C4BPA, CAD, CALML5, CCDC47, CCNB2, CCNC, CCNE2, CD58, CDC42, CDCA4, CDH2, CDK1, CEBPA, CEMIP, CES1, CFH, CIAPIN1, CKB, COL1A2, COL3A1, COL4A5, COL9A3,
CPB1, CPB2, CPOX, CPS1, CSE1L, CX3CR1, DDX1, DHRS2, DNAJC12, DNM3, DTL, EEF1A2, EGR2, EIF5A, EMX2, EPHB2, ESR1, EXT1, FASTKD1, FASTKD5, FEN1, FGA, FGG, FLRT3, FNBP1,
FSD1, FZD10, FZD6, GAL, GGH, GPC3, GRIA2, GSTP1, GTPBP4, HERC5, HERC6, HSPA14, HYOU1, ID1, ID4, IDH2, IFI27, IFI44, IFI44L, IFI6, IFIT1, IFIT3, IFIT5, IFNGR1, IGF1,
IGFBP4, IGHMBP2, IL1RAP, IMP4, IMPA2, ISG15, JCHAIN, JPT1, KLF10, KLK5, KLK6, KLK8, KPNA2, KYNU, L1CAM, LAPTM4B, LAT2, LGALS3BP, LMO2, LPCAT1, LRP12, LUM, LYPD1, M6PR, MCM2,
MEST, MFAP2, MMP2, MRPS30, MSLN, MTERF3, MTPAP, MUC16, MX1, MX2, MYRF, NDRG4, NELL2, NMNAT2, NMU, NOTCH2NLA, NPAS2, NPIPB3, NPY1R, NR2F6, OAS1, OAS3, OLFM1, OLFML2A, ORC1,
OXA1L, OXTR, P3H2, PAEP, PAFAH1B1, PAXBP1, PCCB, PDLIM3, PDLIM5, PDSS1, PELI1, PIEZO2, PLA2G4A, PLAC8, PLEKHM1, PLPP2, PMM2, PNOC, POLG2, PON3, PPIF, PPP2R1B, PRKD3, PSMB8, PXMP2,
RAB5IF, RBBP8, REEP1, RELN, RFC2, RIPK4, RMND5A, RNF144A, ROCK2, RPIA, RTN1, SACS, SCG5, SCGB2A1, SEMA4C, SEZ6L2, SGK1, SIK3, SLC12A8, SLC43A3, SLITRK5, SLPI, SNAP25, SNRPB, SNX10,
SNX4, SNX7, SOCS3, SOX17, SPAST, SPEN, SPP1, SPTSSA, SRD5A1, SST, STARD7, STAT1, STMN2, STOML2, STUB1, SUB1, SUPT16H, SUPV3L1, SVIL, TARBP1, TDO2, TEAD4, TENT5A, TFAP2C, TFRC,
TGFBI, TIMCC, TMEM50B, TMEM70, TMPO, TOP2A, TOR3A, TRAPPC3, TRMT61B, TXNDC9, TYRP1, U2AF1, UBE2C, UBE3C, UGT2B17, WDR43, WFDC2, WNT5A, WT1, YME1L1, ZMIZ1, ZNF32, ZNF586

Down-regulated or lower (243):
TNC, ALDH1A3, RPS26, DNAJB2, PHGDH, FSTL1, EPCAM, VTCN1, GLUL, CD209, SLC35D1, RNASE1, RAB13, MGST3, RBPMS, MDM2, SERPINF1, CD44, TCL1A, MT1X, SLC2A10, IDO1, F13A1, USP9Y, LCK,
PIK3IP1, TCN1, PLAAT4, NME5, SKAP1, EIF1AY, LTF, EIF3L, CCL19, CAMP, MYO7A, MCOLN1, CXCR4, MICA, PYCARD, AMIGO2, NPC2, MAN1C1, CAST, TMEM260, GDF15, FTH1, FOLR2, AQP3, EFNB2,
MS4A4A, HOXC10, KRT5, CCDC92, TOB1, KRT19, ISCU, RABGAP1L, TMC5, PER1, RNF19B, AAMDC, OSBPL10, ARMCX3, HSPA1A, S100A2, PHLDA2, CLCN3, TIMM9, BAMBI, MXRA7, APOD, COX7A1, SOCS1, CTSZ,
MUC4, RUBCNL, PIK3CA, MMP1, PLTP, CHIC2, GSAP, CRAT, RARRES1, ALDH6A1, NOP53, TNFRSF14, DRC9, PIPOX, MID1IP1, VSIG4, KLF2, DDAH1, JMJD6, CEACAM6, GZMK, FOXO1, PLIN1, NT5E, S100A10,
DENND2D, SLC44A4, DYNLT1, CYP27B1, BBX, IKBKE, TSPAN1, BEX4, CYFIP2, NKX3-1, SMARCA2, S100P, SCD5, ANPEP, SLC4A4, GRAMD2B, ZBTB16, CCL18, MME, RPS27L, EIF2D, LYN, MAFF, CRISP3, UCP2,
CIAO3, AOC1, ANXA5, TBC1D1, DRAM1, GREM1, IQCK, EZR, GADD45A, STX18, TXNIP, COLEC12, CCL13, SORBS2, S100A9, TSPYL5, MICB, SCD, MAFB, ARMCX2, PRKAR2B, FCER1G, ADIRF, LXN, MT1F,
ITGA6, KDM5D, CSNK2A2, SLC15A2, ARMCX1, GPX3, TSC22D3, GRN, VPREB3, UFC1, STX8, TMT1A, SQSTM1, CD9, IL17RB, ABCA1, SFRP1, RPS4Y1, EHF, KIAA0040, TMEM204, CD52, CYP51A1, CCN2, CAPN3,
MAN1A1, CD163, PLAAT3, UPK1B, PAMR1, NMRK1, DSP, MVP, OLFM4, S100A6, ELOVL5, ISL1, NUPR1, CRYBG1, RAB29, BBOF1, ADCY2, HNMT, NRP1, PCDH9, MMP9, RGL2, DDX3Y, DDIT4, CRYL1,
DNASE1L1, HMOX1, CARMIL1, TIMM22, CEACAM1, BTG1, SEC62, BANK1, RPS5, ISG20, PNKP, IL6ST, EFEMP1, PAK1, SCGB2A2, G0S2, RABEP2, ZBTB18, LYVE1, MAPK13, ALDOB, TBX3, NDUFA3, CCNG2, SAT1,
HOXC6, LTB, IGFBP5, RGCC, DDIT3, BTG2, MGAM, RAMP1, STK39, TBL1X, GABRP, CTSB, DKK1, SLC37A4, JADE2, CLGN, MYO6, ZMAT3

Set: Cyclophosphamide
